Set: MAP4K4 knockdown 96h HA1E
Species: Homo sapiens
Database: Enrichr library L1000 Kinase and GPCR Perturbations
Set type: genes differentially expressed after knockdown, knockout, mutation or overexpression of the named gene
Resource: https://clue.io/

Up-regulated or higher (300):
ABCC10 ACAD10 ACKR5 ACVR1B ADAMTS20 ADCK2 ADCY6 ADPRH AKAP5 AKIRIN2-AS1 ANGEL1 ANKRD36BP2 ARHGEF11 ARL4D ASB1 ASIC2 ASTE1 AVP AVPR1A BLTP3B BMP3 BMP8B BOLA1 BTBD18 BTNL3
C22orf46P C2orf42 C5AR2 CA5B CCDC144A CCDC87 CD226 CD28 CDK13 CDK2 CDK5R1 CDKL2 CEACAM6 CEP162 CEP250 CEP41 CHRNB3 CLCC1 CLCN2 CMKLR2 CNOT4 COL4A3 COL4A4 COX10 CR1
CT55 CTAGE11P CTIF CTSF CYB561 CYP2B6 DDX25 DDX43 DMC1 DPY19L1P1 DUSP26 EDA EEA1 EFNA4 EFS EIF4A2 EMC3 EPM2A ERBB3 ERP44 ETFDH EXOC6B FAABTP FAM106A FAM66D
FARP2 FASTKD2 FBXO22 FETUB FEZ1 FGF22 FGF7 FKBPL FLJ20712 FOXL1 FSCN2 GCM1 GNAI1 GNAT3 GON4L GPATCH1 GPR143 GREB1 GSTCD GUCY1A2 GUCY2D HERC2P3 HES2 HIF1A HIF1AN
HTR1F HTR2A HUS1 HYAL4 IFNA2 IGLV6-57 IL12RB2 IL1A IL21 ING2 INPP5B INSL6 IQCE IQCK IRF4 IRGQ ISG20L2 IZUMO4 KCNJ13 KCNJ14 KCNK13 KDM4A KDM8 KIF16B L3MBTL1
LAMTOR2 LARGE1 LARP7 LCMT2 LDHAL6B LETM1 LHX6 LMF2 LMX1B LOC100130354 LOC284244 LOC441601 LOC647070 LRFN3 LRP3 LRRC37BP1 LUC7L2 MACO1 MAML3 MASP2 MAST2 MCM4 MDM2 MED31 MED7
METTL22 MFAP3L MINDY2 MIP MPP2 MTHFSD MTRF1 NAAA NAALADL1 NACA NDUFB7 NENF NFKB2 NFRKB NOP14-AS1 NPHP4 NR6A1 NUFIP1 NUP50 OPA1 OR3A2 OR7A17 OTOF PADI4 PCDH11Y
PCDHB1 PDE4D PFKFB4 PGP PHLPP2 PI4KB PLAGL2 PLEKHA8P1 PLOD3 PMS2P4 PPFIA3 PPP2R5B PRDM10 PRELID3A PRKN PRPH2 PRUNE1 PSG7 PTGIS PTGS2 PTH RABEP2 RAD17 RAD51 RAD54B
RALGPS1 RBM48 RBMXL2 RFX3 RLBP1 RNF14 RNF2 RNF8 RPA4 RPAIN RPS2P45 RTF1 RXRG S1PR5 SAGE1 SCAND2P SCAPER SEC24D SETDB1 SGCD SHISAL1 SIRPB1 SIRT4 SLC15A1 SLC16A5
SLC22A17 SLC25A20 SLC49A3 SLC7A4 SLIT3 SMIM14 SNRNP35 SOX10 SP2 SPAG11A SPATA6 SPIDR SPTLC3 SRC SSX7 ST6GALNAC2 STX2 SUPT7L SYCP2 TAF11 TAF4B TAF7L TAS2R7 TATDN2 TBCCD1
TEX41 TK2 TM2D1 TMEM121 TMEM127 TMEM212 TMEM8B TMPRSS15 TNFSF15 TNPO3 TREM1 TRIM26 TRIM62 TRMO TRMT44 TTI2 TTLL1 TUBA8 TUBGCP4 UBA6 URB1 URGCP VPS53 WBP4 WNT2B
XRCC4 ZBTB14 ZCCHC14 ZFP64 ZFR2 ZHX3 ZNF133 ZNF142 ZNF154 ZNF202 ZNF208 ZNF215 ZNF277 ZNF3 ZNF324 ZNF335 ZNF337 ZNF41 ZNF571 ZNF586 ZNF668 ZNF79 ZNF813 ZNRF4 ZP2

Down-regulated or lower (300):
ABCC8, ABCD4, ACADSB, ACADVL, ADAM20, ADAMTSL2, ADGRF1, ADM2, AGFG2, AGR2, AIF1, ALAS1, ALX3, AMH, ANAPC1, APAF1, APOM, ARMC7, ARPP19, ARR3, ASB7, ASMT, ASPM, ATF7, ATG10,
ATP2B3, AVL9, AZGP1P1, BACH1, BAIAP2, BCL2, BMP2K, BRF1, BUB1, C11orf16, C14ORF56, C1orf159, C1QL1, CABP2, CACNA1I, CANX, CAPN11, CASR, CBX8, CCDC57, CCIN, CCL24, CCN1, CCN2, CCNT2,
CD3G, CD68, CDC25C, CDCA8, CDH15, CDH22, CDKL5, CEMP1, CHAT, CHML, CHRNE, CLCN5, CLDN9, CNDP2, CNGB3, CNOT1, CRACDL, CRLF2, CTDP1, CTNND1, DCAKD, DDAH1, DENND6B, DGCR11, DGKE,
DHX34, DIO3, DKFZP434A062, DNMT1, EEF1AKMT2, EIF4G2, EPO, ETV4, ETV6, EXOG, EYA3, F2, F2RL2, FAM120C, FAM76A, FANCA, FBXL18, FGF6, FKBP4, FNDC8, FOXA2, FOXN1, FRMD8, FSHR, FUBP3,
FUT6, GABRA6, GALR1, GFER, GGA3, GIPR, GJA9, GRB10, GRIN2C, GRM4, GUCA1B, GUCY1B2, H2AP, H2BC15, H3-3B, H3C1, H4C1, H4C13, H4C4, H4C5, H4C6, H4C8, HEXA, HJURP, HLA-DOA,
HNF4A, HTR1D, HUWE1, IGH, IL23A, IL36A, INSRR, IRS4, IST1, ITGB1, ITGB8, KAT2A, KCND1, KCNIP2, KCNK7, KIF15, KIF20B, KIF4A, KISS1, KLK15, KMT2D, KREMEN2, KRT32, KRTAP5-9, KSR1,
LBR, LGI2, LHX5, LILRB3, LIM2, LIMD1, LINC02249, LMTK2, LNPEP, LOC100506571, LOC79999, LTF, LYPLA2P1, MAFK, MAP3K14, MAP4K4, MAPK8IP3, MCM3AP, MKRN3, MMP11, MMP25, MTA2, MTHFR, MTMR10, MTMR8,
MTSS2, MUC8, MYF5, MYOD1, NCAPH2, NCKIPSD, NECTIN1, NEK2, NEU2, NEURL1, NFX1, NFYA, NIN, NRAS, NRG1, NUP160, NYX, OBSCN, OPRL1, PAH, PAK2, PCIF1, PCSK6, PCYT1A, PCYT1B,
PDE3B, PDGFB, PFN1, PHF3, PHF8, PKN2, PLA2G3, POLG, POLR2A, POM121, POU3F1, PPIA, PPP2R5D, PPP4R1, PRAMEF11, PRAMEF12, PRKAA2, PRODH2, PROX1, PRRG3, PRSS22, PRSS53, PRX, PRY, PSMD2,
PSPN, PXDN, QPCTL, QTGAL, RAP1GAP, RAPSN, RASGRF1, RBMS2, RCAN3, RECQL4, RECQL5, RFX7, RGR, RHBDD3, RHBDL1, RIN3, RPL23AP53, RPL8, RPS29, RPS4Y1, RPS6, RPS6KB2, RUNX2, S100A5, SCGB2A1,
SCLY, SERPINF2, SF3B1, SIGLEC8, SLC22A8, SLC34A1, SLC6A11, SNRNP200, SON, SPPL2B, SQSTM1, SRCAP, SSTR1, SSTR5, SUMO3, SUMO4, SYNJ2, TAF7, TBCD, TBL1Y, TELO2, TLX1, TMEM131L, TMLHE, TONSL,
TRADD, TRAPPC9, TRPC7, TSPAN9, TTLL3, TUB, TUBGCP2, UBAP2L, UCN, UCP3, UGGT1, ULBP1, UPK3A, USP14, USP24, WAS, WDR59, WNT8B, XCR1, ZIC4, ZKSCAN8, ZNF280B, ZNF408, ZNF771, ZSCAN2
